# SA-1457188

Organism: Homo sapiens
Source: Harmonizome dataset LINCS L1000 CMAP Chemical Perturbation Consensus Signatures
Set type: small molecule perturbation
Association: gene-small molecule associations by differential expression of gene following small molecule perturbation
Measurement: gene expression by L1000 assay

Increased expression (1):
TLR4

Decreased expression (2):
MT1X, MT2A
